Organism: Homo sapiens
Source: Harmonizome dataset Tahoe Therapeutics Tahoe 100M Perturbation Atlas
Set type: drug perturbation
Association: gene-drug perturbation associations by differential expression of gene following drug perturbation
Measurement: gene expression by RNA-seq

Increased expression (100):
- TOP2A (DNA topoisomerase II alpha)
- HSP90AA1 (heat shock protein 90 alpha family class A member 1)
- TXNRD1 (thioredoxin reductase 1)
- RBM39 (RNA binding motif protein 39)
- TAF1D (TATA-box binding protein associated factor, RNA polymerase I subunit D)
- ABL2 (ABL proto-oncogene 2, non-receptor tyrosine kinase)
- ANKRD28 (ankyrin repeat domain 28)
- DIAPH3 (diaphanous related formin 3)
- MKI67 (marker of proliferation Ki-67)
- ANLN (anillin, actin binding protein)
- PABPC1 (poly(A) binding protein cytoplasmic 1)
- ITCH (itchy E3 ubiquitin protein ligase)
- NAMPT (nicotinamide phosphoribosyltransferase)
- MYH9 (myosin heavy chain 9)
- GOLGA4 (golgin A4)
- YBX3 (Y-box binding protein 3)
- ANXA1 (annexin A1)
- CRIM1 (cysteine rich transmembrane BMP regulator 1)
- NPM1 (nucleophosmin 1)
- HNRNPA2B1 (heterogeneous nuclear ribonucleoprotein A2/B1)
- EEF2 (eukaryotic translation elongation factor 2)
- SLC2A3 (solute carrier family 2 member 3)
- TOP2B (DNA topoisomerase II beta)
- CENPF (centromere protein F)
- DSCAM (DS cell adhesion molecule)
- TRIO (trio Rho guanine nucleotide exchange factor)
- BIRC6 (baculoviral IAP repeat containing 6)
- SPTBN1 (spectrin beta, non-erythrocytic 1)
- AP2B1 (adaptor related protein complex 2 subunit beta 1)
- ARIH1 (ariadne RBR E3 ubiquitin protein ligase 1)
- COPB1 (coat protein complex I subunit beta 1)
- ANKRD36 (ankyrin repeat domain 36)
- PPP6R3 (protein phosphatase 6 regulatory subunit 3)
- BIRC2 (baculoviral IAP repeat containing 2)
- ANXA2 (annexin A2)
- TBC1D5 (TBC1 domain family member 5)
- CKAP5 (cytoskeleton associated protein 5)
- CANX (calnexin)
- SETD5 (SET domain containing 5)
- TPR (translocated promoter region, nuclear basket protein)
- POTEF (POTE ankyrin domain family member F)
- CPNE1 (copine 1)
- DYNC1H1 (dynein cytoplasmic 1 heavy chain 1)
- NSD2 (nuclear receptor binding SET domain protein 2)
- KIAA1328 (KIAA1328)
- ECT2 (epithelial cell transforming 2)
- SGO2 (shugoshin 2)
- GPBP1 (GC-rich promoter binding protein 1)
- SMC4 (structural maintenance of chromosomes 4)
- LCORL (ligand dependent nuclear receptor corepressor like)
- YWHAE (tyrosine 3-monooxygenase/tryptophan 5-monooxygenase activation protein epsilon)
- MKLN1 (muskelin 1)
- UTRN (utrophin)
- MSN (moesin)
- ATP13A3 (ATPase 13A3)
- POLR2A (RNA polymerase II subunit A)
- CAPRIN1 (cell cycle associated protein 1)
- TNPO1 (transportin 1)
- GOLGA2 (golgin A2)
- CALU (calumenin)
- NCOR1 (nuclear receptor corepressor 1)
- PUM2 (pumilio RNA binding family member 2)
- CLINT1 (clathrin interactor 1)
- EIF2S2 (eukaryotic translation initiation factor 2 subunit beta)
- HSP90AB1 (heat shock protein 90 alpha family class B member 1)
- NAP1L1 (nucleosome assembly protein 1 like 1)
- SUN1 (Sad1 and UNC84 domain containing 1)
- FBXL7 (F-box and leucine rich repeat protein 7)
- CEP250 (centrosomal protein 250)
- HNRNPU (heterogeneous nuclear ribonucleoprotein U)
- ITGB1 (integrin subunit beta 1)
- HIPK1 (homeodomain interacting protein kinase 1)
- IDS (iduronate 2-sulfatase)
- AP3B1 (adaptor related protein complex 3 subunit beta 1)
- TBC1D15 (TBC1 domain family member 15)
- ASPM (assembly factor for spindle microtubules)
- EIF1 (eukaryotic translation initiation factor 1)
- GFPT1 (glutamine--fructose-6-phosphate transaminase 1)
- CLTC (clathrin heavy chain)
- CTNNAL1 (catenin alpha like 1)
- PGM3 (phosphoglucomutase 3)
- HSPA4 (heat shock protein family A (Hsp70) member 4)
- UBR3 (ubiquitin protein ligase E3 component n-recognin 3)
- GPRC5A (G protein-coupled receptor class C group 5 member A)
- SET (SET nuclear proto-oncogene)
- IQGAP1 (IQ motif containing GTPase activating protein 1)
- RARS1 (arginyl-tRNA synthetase 1)
- KIAA1958 (KIAA1958)
- LUC7L2 (LUC7 like 2, pre-mRNA splicing factor)
- ZBTB1 (zinc finger and BTB domain containing 1)
- WAC (WW domain containing adaptor with coiled-coil)
- SEPTIN2 (septin 2)
- PJA2 (praja ring finger ubiquitin ligase 2)
- GOLPH3 (golgi phosphoprotein 3)
- SEC31A (SEC31 homolog A, COPII component)
- ARHGAP21 (Rho GTPase activating protein 21)
- KDM6A (lysine demethylase 6A)
- CENPE (centromere protein E)
- PHIP (PHIP subunit of CUL4-Ring ligase complex)
- WBP11 (WW domain binding protein 11)

Decreased expression (100):
TMSB10, TPT1, SERPINE2, FNDC3B, PLOD2, MAP4K4, HMGA2, ZMYND8, PTMA, UACA, SH3KBP1, ITGA2, FTH1, ZC3HAV1, GAPDH, IGF2, RPLP1, RAI14, KCNMA1, VIM, RIGI, IMMP2L, BASP1, IRAK2, RPS25,
BMPR2, SERPINE1, SLC25A37, TIMP1, SEMA3A, HILPDA, CD55, WARS1, GPHN, MTHFD1L, ERC2, EGR1, PNISR, FMNL2, LOC112694756, PCED1B, PRR16, ERC1, TANC2, GPC5, PRSS23, ZFHX3, MAP3K2, SVIL, ANGPTL4,
PMEPA1, WSB1, CNOT2, STXBP1, ZBTB7A, SPOCK1, ANKRD11, UBE2E2, RPL31, LRRC49, FMN1, EEA1, N4BP2L2, FAM3C, SDC4, RPS20, PRKCA, UBE2E1, DCAF7, EFNA5, IER3, GPC6, PLEK2, PTPRG, RPL37A,
IFIT2, RSF1, RPS12, RPL35A, NRG1, WWOX, ATG7, HMGA1, ENO1, PAG1, SASH1, NALCN, AKAP13, EGFR, ABR, DPYD, SEMA3C, KLF3, RPS17, ASH1L, MYO10, DNER, IFIT3, ABTB2, SLCO4A1

Gene list: Methylthiouracil_SW 1271
Methylthiouracil perturbation in SW 1271 cell line (Tahoe Therapeutics)
